Set: GAS6-MCF7
Species: Homo sapiens
Database: Enrichr library LINCS L1000 Ligand Perturbations
Set type: genes differentially expressed after treatment with a ligand
Resource: https://clue.io/

Up-regulated or higher (167):
A2M, ABHD2, ADGRG2, ADGRL1, ADO, AHCYL2, AKAP12, ALDH1A1, ALDH1A2, ALOX15, ARHGEF40, AZGP1, B4GALT5, BCAS1, BCL6, BGN, BHLHE41, BPIFA1, BRD2, BUB1B, C3orf52, CCL22, CCR2, CD1A, CD1B,
CD1C, CD1E, CD40, CDK12, CEACAM5, CEMIP, CES1, CH25H, CHI3L1, CLDN1, CLEC11A, CLIP2, CNOT2, COL4A2, COPS7A, CRABP2, CUX2, CYP1B1, CYP2B7P, DIAPH2, DLK1, DMTF1, DUSP2, DYRK2, EGR2,
EIF1AX, EPAS1, EXT1, FA2H, FBXW7, FGL2, GALNT12, GCNT3, GLIPR1, GOLGA8A, GOLGA8B, GOLGA8H, GREB1, GREM1, GSN, GUSB, HADHA, HCAR3, HEPH, HOXC6, HSPA2, HSPA8, HSPH1, IGF2BP3, IL1R2,
IL1RN, INPP4B, IRAG2, IRS2, ITGBL1, JAG1, JAK1, JMJD1C, KDM6A, KLHDC2, LAMP1, LGALS4, LTA, LTBP2, MAPKAPK2, MAPT, MLPH, MMP12, MSLN, MSMB, MUC4, MUC5AC, MUC5B, MYO1D, NEFH,
NELL2, NFATC3, NKX2-2, NLGN4X, NLRP2, NRBF2, PAWR, PCSK5, PDLIM5, PDPN, PEG3, PENK, PGC, PIK3CD, PNMA1, POSTN, PPP2R5E, PRKCB, PSEN1, PSMB5, PTP4A3, PTPN6, PTPRE, PUDP, QSOX1,
RAMP1, RARRES1, RASSF2, RCOR1, RNASE4, SAYSD1, SCAF11, SCG5, SEL1L3, SERPINF1, SERTAD2, SFRP4, SFTPA2, SFTPB, SFTPC, SFTPD, SIDT2, SIRPA, SLC27A3, SLC5A3, SLC5A6, SLC7A8, SMC1A, SMYD3, SORL1,
SPINK1, STK39, TARP, TESC, TGM2, TLK2, TMSB15A, TOX3, TPPP3, TSPAN8, TUBA1A, VASH1, VDR, WNT4, XPNPEP1, YLPM1, ZFP36L2

Down-regulated or lower (138):
ACBD3, ADAMTS1, ADM, AKAP11, AKR1C1, AKR1C2, AKR1C3, AQP1, ARG1, ATP6V0E1, BNIP3, BST2, BTG3, C6orf62, CA12, CADM1, CAPZA2, CAV1, CAV2, CBX7, CCNG2, CD24, CD59, CGA, CLU,
CREB1, CSNK1A1, CSRP2, CTTN, CXCL14, CXCL9, CYB5A, CYCS, DDX3Y, DEPTOR, DFFB, DLD, EGFR, EIF1AY, EIF4B, ENY2, FAM107A, FHL1, G0S2, G3BP1, GNG11, GPX3, HDDC2, HDGFL3, HEY1,
HIPK1, HTATIP2, ID3, ID4, IDS, IGF1R, IGFBP5, IL6ST, KCNK1, KDM5D, KLF2, KLF5, KLF9, KRT14, LAMP5, LRRC17, LYPLA1, MAGT1, MAN1A1, MAP7, MARCKS, MCL1, ME2, MET, MIR22HG,
MOCS2, MT1X, NAMPT, NAV2, NCK2, NEBL, NME4, NMRK1, NPY, NR1D2, NRIP1, PEG10, PFKFB3, PFN2, POLR2K, PRKCI, PTX3, RAB31, RDX, REEP5, RHOB, RHOBTB3, RIDA, RND3, RPA3,
RPL27A, RPL37A, RPL38, RPLP2, RPS11, S100A12, S100A8, S100A9, SELENOP, SET, SFN, SFRP1, SLC14A1, SLC16A7, SLC25A37, SPARC, SPART, STAT1, STC1, STOM, STUB1, TFAP2A, TFPI, TFPI2, THBD,
TNS3, TOMM20, TRAM1, TRPS1, TSPAN13, TXN, UCHL1, UFM1, VTCN1, XPO7, YWHAE, ZFAND5, ZNF586
